Organism: Mus musculus
Source: Enrichr library RNAseq Automatic GEO Signatures Mouse
Set type: genes differentially expressed between conditions of a GEO RNA-seq study

Up-regulated or higher (250):
Rab5if, Dpp8, Phf11d, Rigi, Ahr, Yrdc, Vat1, Map7d1, Cmpk2, Ifi35, Nanp, Rufy1, Atf3, Tomm70a, Phf11b, Trpc4ap, C5ar2, Rab20, Ifit1, Irf7, Gtpbp6, Brf1, Tmcc3, Fbxw11, Utp18,
Snx18, Hsd17b8, Ifit3, Casc3, Fos, Camkk2, Sp100, Mthfd2, Sap30, Pip4p1, Xylt2, Psme3, Mx1, Lpl, Adap2, Akap1, Ifi209, Rgl1, Ppp1r15a, Ubqln1, H2-T23, Ctdp1, Pink1, Col18a1, Glrx5,
Rgmb, Oas1g, Isg15, Ybx1, Dusp1, 2610005L07Rik, Snta1, Pithd1, Ogfr, Pcbp1, Stxbp1, Man1a, Stat1, Srrm2, Clptm1l, Lpin2, Tmem248, Khdrbs1, Ddx51, Gnas, Trim30a, Rsad2, Gadd45b, Ash2l, Rhob,
Rab10, Tor3a, Dusp5, Usp18, Fibp, Cdk16, H1f0, Ifi208, Ifi204, Daxx, Atxn2l, Cebpa, Slfn8, Ifi27l2a, Chuk, Mipep, Efhd2, Ypel3, Lrp10, Mlycd, St3gal5, H1f2, Dennd4b, GM10718, Dot1l,
Trex1, Hspa9, Stat2, Dnase2a, Slfn5, Leng8, Rrbp1, Pld2, Stub1, Nr1d1, Alpk1, H4c9, H2bc23, Pi4k2b, App, Kctd3, Tcirg1, Gdf15, Trir, Fnta, Npl, Riox1, Slc11a2, Pparg, Oasl2,
Adamts1, Fzr1, Uba5, Ifit3b, Trib3, Por, Hnrnpab, Ubr2, Clk3, Kansl2, Oas1a, Ring1, Akr1b8, Aars1, Tdrd7, Gm12338, Rcbtb1, Tlnrd1, Gch1, Ripk1, Otud5, Slco2b1, Hmga1, Ddx39b, Elf2,
Prmt7, Irgm2, Clptm1, Parp10, Tbc1d20, Fam193b, Fus, Pik3ap1, Pspc1, Txnrd1, Lfng, Grsf1, Ythdc1, Cars1, Nsun2, Dhx58, Gga2, Oas3, Tpbgl, RP23-74O12.8, Zbp1, Rcan1, Itpkb, Foxred1, Ywhah,
Gm28438, Ddit3, Tnf, Ifrd1, Pgs1, Mapk6, Tcf3, Plekhf2, Ubfd1, Mapkap1, Gnb2, Smarcc1, Wdfy1, Zfp36, Bag1, Tpcn2, Emc10, Rab24, Grwd1, Tubb6, Gsr, Fcgr1, Slamf8, Edem1, 2410002F23Rik,
Gm3724, Parp12, Selenoo, Itsn1, Cxcl10, Xaf1, Parp14, Eif2b5, Abhd12, Pwp2, Plcg1, Ifi211, Rpl39-ps1, Smg5, Ube2l6, Pcdhga1, Irgm1, Slc23a2, Ehd1, Oas2, Znfx1, 6430548M08Rik, Igtp, Mkrn1, Rbms1,
Odc1, Zswim8, Lrrc59, Trim25, Pygo2, Setd6, Trim27, Yars2, Isg20l2, Ptpn9, Zfp622, Ifit2, Plk2, Ddx39a, Gadd45a, Eif3b, Atf4, Rtp4, C5ar1, Celf1, Rassf1, Slc7a1, Hnrnpll, Lonp1, Dhrsx

Down-regulated or lower (250):
Ptgs1, Dr1, Smc4, Rapsn, Sirpb1c, Atg5, Ap3s1, Dipk1a, Lyz1, Cysltr1, Plxnd1, Pcmtd1, Hmgb2, Rcn2, Bub1b, mt-Co3, Wdr45, Ncf1, Clec4e, Srgn, Glb1, Fcgr3, Septin2, Rbm3, Paip2,
Rab11a, Mfsd6, Slc38a6, Ccna2, Chm, Il13ra1, Tpt1, Emb, Pcdh7, Nck1, Tlr7, Cdc42ep3, Mpeg1, Cdca3, Pecam1, Vps13a, Ccnb1, Eef1b2, Nuf2, Cx3cr1, Mctp1, Cd84, Ccpg1, Plp2, Clec7a,
Tpx2, Kcnn4, Cd38, Arrdc3, Arf4, Abcd2, Pls3, Arsb, Rpl39, Brox, Ppt1, Rnft1, Ptprc, Tasl, Kif3a, Apoc2, Serp1, Cybb, Ldlrad3, Pygl, Anxa1, Eif3m, Kif20b, S100a4, Rnf13,
Pstpip1, Pdcd10, Stmn1, Sub1, Commd3, Hsp90b1, Zfp120, Cd200r4, Zfp935, Top2a, Ggh, Mtm1, Cd33, Fcgr2b, Zfp874a, Gyg1, Arg1, Zfp942, Cep97, Tlr4, Hacd4, Cetn3, Pla2g4a, Ctla2b, Slc66a3,
Ndc80, Fam117b, Hpgd, Smpdl3a, Racgap1, Adam17, Cd81, Rpl22l1, St13, Zfp709, Tifab, Igbp1, mt-Nd3, mt-Cytb, Ncapg2, Sh3bgrl, Emilin2, Clec5a, Itgal, Kctd12, Cd52, Ap1s2, Birc5, Cast, Sugt1,
Tceal9, Gng2, Tlr8, Pld4, Slc25a4, Cav2, HIST1H2AP, Vbp1, Pdk1, Gm6741, Dynlt3, Lrif1, 1110059G10Rik, Tmem154, Qpct, Trp53inp1, Niban1, Zfp268, Lat2, Mid1ip1, Prps2, Alox5ap, Fcrl2, Zfp958, Herc4,
Plxnc1, Tmco1, Hmgb1, Nae1, Pon2, Tmx4, Cmpk1, Cotl1, Itga4, Eef1a1, Ptpre, Rac2, Rgs18, Il16, Sat1, Rfwd3, Erp44, Spcs3, mt-Atp8, Txndc16, Csta2, Slc25a24, Iqgap3, H2az1, Smim15,
Cops2, Fam107b, Mospd2, Zfp984, Kctd12b, Lyz2, Arl8b, St8sia4, Pnpla8, Dkk2, Tbk1, Pdia3, Cbx3, Gm14410, Ddx3x, Vamp7, Lpcat2, Clec4d, Pclaf, Mtus1, Rab32, Rpsa, Hbp1, Znf41-ps, Mfge8,
Naca, Ube2c, Asnsd1, Thbs1, Cox7a2l, Igsf6, Sgip1, Prdx4, Ptpn7, Aldh2, Ssr3, Eif3e, Ahnak, S100a6, Selenop, Tnfaip8l2, Fundc1, Dnajb9, Aph1b, Trim59, Aurkb, Crot, Plscr4, Rnase4, Lamp2,
Gm2a, ADSS, Il7r, Kif11, Ndrg1, Msr1, Tnfaip8, Pgrmc1, Cd302, Snrpe, Gpr34, Npm1, Ctso, Gm29216, Fam174a, Hpse, Ccng1, Rrm2, Zfp931, mt-Atp6, Mospd1, Tcp11l2, 4930522L14Rik, Ppp1r2, Sptssa

Set: Tbk1 Ripk1-Driven Apoptosis Aging GSE116613 4
Study: GSE116613
